Set: Entrectinib_A-172
Species: Homo sapiens
Database: Harmonizome dataset Tahoe Therapeutics Tahoe 100M Perturbation Atlas
Description: Entrectinib perturbation in A-172 cell line (Tahoe Therapeutics)
Set type: drug perturbation
Association: gene-drug perturbation associations by differential expression of gene following drug perturbation
Measurement: gene expression by RNA-seq

Increased expression (100):
- SPARC (secreted protein acidic and cysteine rich)
- DCBLD2 (discoidin, CUB and LCCL domain containing 2)
- PODXL (podocalyxin like)
- CD44 (CD44 molecule (IN blood group))
- SCD (stearoyl-CoA desaturase)
- NAV1 (neuron navigator 1)
- CALM2 (calmodulin 2)
- MAP1B (microtubule associated protein 1B)
- CENPF (centromere protein F)
- FTH1 (ferritin heavy chain 1)
- SIPA1L3 (signal induced proliferation associated 1 like 3)
- RUNX1 (RUNX family transcription factor 1)
- COL5A1 (collagen type V alpha 1 chain)
- VIM (vimentin)
- HDAC9 (histone deacetylase 9)
- CDH13 (cadherin 13)
- PLAT (plasminogen activator, tissue type)
- SMYD3 (SET and MYND domain containing 3)
- C1D (C1D nuclear receptor corepressor)
- RHOBTB3 (Rho related BTB domain containing 3)
- TPM3 (tropomyosin 3)
- FNIP1 (folliculin interacting protein 1)
- LAMC1 (laminin subunit gamma 1)
- SLC39A11 (solute carrier family 39 member 11)
- FLNB (filamin B)
- TOP2A (DNA topoisomerase II alpha)
- MYH9 (myosin heavy chain 9)
- EGFR (epidermal growth factor receptor)
- AGAP1 (ArfGAP with GTPase domain, ankyrin repeat and PH domain 1)
- MKI67 (marker of proliferation Ki-67)
- NPC1 (NPC intracellular cholesterol transporter 1)
- PALM2AKAP2 (PALM2 and AKAP2 fusion)
- TIMP2 (TIMP metallopeptidase inhibitor 2)
- MSN (moesin)
- EFNA5 (ephrin A5)
- ASPM (assembly factor for spindle microtubules)
- FLNA (filamin A)
- PRELID2 (PRELI domain containing 2)
- ITPRID2 (ITPR interacting domain containing 2)
- SMC4 (structural maintenance of chromosomes 4)
- MYO9A (myosin IXA)
- ARL6IP1 (ARL6 interacting reticulophagy regulator 1)
- DIAPH3 (diaphanous related formin 3)
- GLS2 (glutaminase 2)
- VCL (vinculin)
- PBX3 (PBX homeobox 3)
- PPFIBP1 (PPFIB scaffold protein 1)
- APP (amyloid beta precursor protein)
- SEPTIN9 (septin 9)
- FER (FER tyrosine kinase)
- KIF14 (kinesin family member 14)
- NFE2L1 (NFE2 like bZIP transcription factor 1)
- KPNA4 (karyopherin subunit alpha 4)
- MYOF (myoferlin)
- PRKCSH (PRKCSH beta subunit of glucosidase II)
- ITGA3 (integrin subunit alpha 3)
- EIF4G2 (eukaryotic translation initiation factor 4 gamma 2)
- SMAD3 (SMAD family member 3)
- ANKRD36 (ankyrin repeat domain 36)
- CKAP5 (cytoskeleton associated protein 5)
- NOTCH2 (notch receptor 2)
- SUCNR1 (succinate receptor 1)
- RIPK1 (receptor interacting serine/threonine kinase 1)
- SPDL1 (spindle apparatus coiled-coil protein 1)
- TOX (thymocyte selection associated high mobility group box)
- PRPF8 (pre-mRNA processing factor 8)
- DGKG (diacylglycerol kinase gamma)
- E2F7 (E2F transcription factor 7)
- TPX2 (TPX2 microtubule nucleation factor)
- DCLK2 (doublecortin like kinase 2)
- TUBB4B (tubulin beta 4B class IVb)
- FRMD4A (FERM domain containing 4A)
- FAM219A (family with sequence similarity 219 member A)
- CHD3 (chromodomain helicase DNA binding protein 3)
- ASAP1 (ArfGAP with SH3 domain, ankyrin repeat and PH domain 1)
- HSPA8 (heat shock protein family A (Hsp70) member 8)
- PTPN14 (protein tyrosine phosphatase non-receptor type 14)
- CDK19 (cyclin dependent kinase 19)
- MICAL2 (microtubule associated monooxygenase, calponin and LIM domain containing 2)
- OAS3 (2'-5'-oligoadenylate synthetase 3)
- PRRC2C (proline rich coiled-coil 2C)
- HSD17B12 (hydroxysteroid 17-beta dehydrogenase 12)
- DSPP (dentin sialophosphoprotein)
- KCNMA1 (potassium calcium-activated channel subfamily M alpha 1)
- ANLN (anillin, actin binding protein)
- SRRM2 (serine/arginine repetitive matrix 2)
- ATP2B4 (ATPase plasma membrane Ca2+ transporting 4)
- DCAF10 (DDB1 and CUL4 associated factor 10)
- MYO19 (myosin XIX)
- PHLDA1 (pleckstrin homology like domain family A member 1)
- FADS2 (fatty acid desaturase 2)
- ANO6 (anoctamin 6)
- MB21D2 (Mab-21 domain containing 2)
- ITGA2 (integrin subunit alpha 2)
- CENPE (centromere protein E)
- EIF4H (eukaryotic translation initiation factor 4H)
- CAPN2 (calpain 2)
- CACNA2D3 (calcium voltage-gated channel auxiliary subunit alpha2delta 3)
- CTSB (cathepsin B)
- MCL1 (MCL1 apoptosis regulator, BCL2 family member)

Decreased expression (100):
HSPA5, AKAP12, GAPDH, TMSB10, IGFBP3, SERPINE1, HSP90B1, ADAMTS6, CANX, MARCKS, SOD2, ZC3HAV1, S100A6, COL8A1, UBC, S100A10, NDRG1, CALR, LDHA, P4HA2, AUTS2, RBMS3, HILPDA, MT2A, AHNAK,
FBN1, FNDC3B, WSB1, SH3BP5, LMNA, IFIT2, SQSTM1, RSAD2, GARS1, B2M, ERO1A, PKM, RIGI, SAMD9, HLA-E, IFIT3, MEIS2, PDIA3, PARP14, SPAG9, WTAP, MXI1, NAV2, NAMPT, SERPINE2,
STAT1, JAZF1, COL1A2, IFI16, ADM, P4HB, PGK1, TNKS, PTMA, COL5A2, OGA, ZFP36L1, NR3C1, SP100, HLA-C, B4GALT5, RAB1A, WDFY1, ADAM9, LMAN1, MARCHF6, TNFRSF10B, CD99, IFIH1, MAP3K2,
GOLGA4, INSIG1, MX2, WARS1, IFITM1, PLOD2, PCGF5, FGFR1, DDIT4, SPNS2, TANC2, RPL26, HNRNPU, CCL5, ARL15, CCND1, P4HA1, IFITM3, TPT1, PLEKHA2, UGCG, SDK1, SH3KBP1, PDIA6, WAC
